Set: Tubulin inhibitor 6_BT-474
Species: Homo sapiens
Database: Harmonizome dataset Tahoe Therapeutics Tahoe 100M Perturbation Atlas
Description: Tubulin inhibitor 6 perturbation in BT-474 cell line (Tahoe Therapeutics)
Set type: drug perturbation
Association: gene-drug perturbation associations by differential expression of gene following drug perturbation
Measurement: gene expression by RNA-seq

Increased expression (100):
- CDK12 (cyclin dependent kinase 12)
- ACTG1 (actin gamma 1)
- NCOA3 (nuclear receptor coactivator 3)
- ITCH (itchy E3 ubiquitin protein ligase)
- ZMYND8 (zinc finger MYND-type containing 8)
- CTNNA1 (catenin alpha 1)
- NEDD4L (NEDD4 like E3 ubiquitin protein ligase)
- CEMIP (cell migration inducing hyaluronidase 1)
- YWHAZ (tyrosine 3-monooxygenase/tryptophan 5-monooxygenase activation protein zeta)
- ERBB2 (erb-b2 receptor tyrosine kinase 2)
- LPP (LIM domain containing preferred translocation partner in lipoma)
- VMP1 (vacuole membrane protein 1)
- NRIP1 (nuclear receptor interacting protein 1)
- KDM2A (lysine demethylase 2A)
- TRIO (trio Rho guanine nucleotide exchange factor)
- SMYD3 (SET and MYND domain containing 3)
- DUSP16 (dual specificity phosphatase 16)
- ADARB1 (adenosine deaminase RNA specific B1)
- DOCK5 (dedicator of cytokinesis 5)
- APP (amyloid beta precursor protein)
- EXT1 (exostosin glycosyltransferase 1)
- FBXL20 (F-box and leucine rich repeat protein 20)
- BZW1 (basic leucine zipper and W2 domains 1)
- FNDC3A (fibronectin type III domain containing 3A)
- LIMCH1 (LIM and calponin homology domains 1)
- YAP1 (Yes1 associated transcriptional regulator)
- TC2N (tandem C2 domains, nuclear)
- SERINC3 (serine incorporator 3)
- DIAPH1 (diaphanous related formin 1)
- RNF19A (ring finger protein 19A, RBR E3 ubiquitin protein ligase)
- VCP (valosin containing protein)
- ITGA3 (integrin subunit alpha 3)
- LARP4B (La ribonucleoprotein 4B)
- CTNND1 (catenin delta 1)
- ITGA2 (integrin subunit alpha 2)
- HNRNPA1 (heterogeneous nuclear ribonucleoprotein A1)
- PTPRK (protein tyrosine phosphatase receptor type K)
- CEP250 (centrosomal protein 250)
- ANKRD36C (ankyrin repeat domain 36C)
- MYO1B (myosin IB)
- TBC1D8 (TBC1 domain family member 8)
- PTK2 (protein tyrosine kinase 2)
- TXNRD1 (thioredoxin reductase 1)
- MYH9 (myosin heavy chain 9)
- STX16 (syntaxin 16)
- MED13L (mediator complex subunit 13L)
- TOP6BL (TOP6B like initiator of meiotic double strand breaks)
- SDC4 (syndecan 4)
- ANKRD17 (ankyrin repeat domain 17)
- CSNK1D (casein kinase 1 delta)
- TIPARP (TCDD inducible poly(ADP-ribose) polymerase)
- HSPA8 (heat shock protein family A (Hsp70) member 8)
- AFF1 (ALF transcription elongation factor 1)
- PARP14 (poly(ADP-ribose) polymerase family member 14)
- RPS6KA3 (ribosomal protein S6 kinase A3)
- PLK2 (polo like kinase 2)
- RAB22A (RAB22A, member RAS oncogene family)
- TPD52 (tumor protein D52)
- PMEPA1 (prostate transmembrane protein, androgen induced 1)
- NCOA6 (nuclear receptor coactivator 6)
- MBNL2 (muscleblind like splicing regulator 2)
- SRCIN1 (SRC kinase signaling inhibitor 1)
- PAWR (pro-apoptotic WT1 regulator)
- IQGAP1 (IQ motif containing GTPase activating protein 1)
- DSPP (dentin sialophosphoprotein)
- EIF4G2 (eukaryotic translation initiation factor 4 gamma 2)
- TNFAIP8 (TNF alpha induced protein 8)
- RHPN2 (rhophilin Rho GTPase binding protein 2)
- RPS6KB1 (ribosomal protein S6 kinase B1)
- ATXN1 (ataxin 1)
- KIAA1217 (KIAA1217)
- MYOF (myoferlin)
- USP9X (ubiquitin specific peptidase 9 X-linked)
- EIF4G1 (eukaryotic translation initiation factor 4 gamma 1)
- SFPQ (splicing factor proline and glutamine rich)
- UNC13B (unc-13 homolog B)
- IPO7 (importin 7)
- GSK3B (glycogen synthase kinase 3 beta)
- SGMS1 (sphingomyelin synthase 1)
- ZSWIM6 (zinc finger SWIM-type containing 6)
- ABCC3 (ATP binding cassette subfamily C member 3)
- STRN3 (striatin 3)
- MYO10 (myosin X)
- ZFAND3 (zinc finger AN1-type containing 3)
- THSD4 (thrombospondin type 1 domain containing 4)
- SEPTIN9 (septin 9)
- ESYT2 (extended synaptotagmin 2)
- ZFR (zinc finger RNA binding protein)
- NFKB1 (nuclear factor kappa B subunit 1)
- NIPBL (NIPBL cohesin loading factor)
- ATP2B1 (ATPase plasma membrane Ca2+ transporting 1)
- P4HA1 (prolyl 4-hydroxylase subunit alpha 1)
- PABPC1 (poly(A) binding protein cytoplasmic 1)
- TRPC4AP (transient receptor potential cation channel subfamily C member 4 associated protein)
- ZC3H11A (zinc finger CCCH-type containing 11A)
- AHNAK (AHNAK nucleoprotein)
- TANC1 (tetratricopeptide repeat, ankyrin repeat and coiled-coil containing 1)
- HIVEP2 (HIVEP zinc finger 2)
- EZR (ezrin)
- FNDC3B (fibronectin type III domain containing 3B)

Decreased expression (100):
RPL23, RPL19, RPS3, TPT1, GAPDH, HMGCS1, PTMA, RPL35A, IFI6, ACSS2, RPL37A, RPS12, YWHAB, RPS8, SCD, RPL12, RPS19, RPL37, RPS24, RPL9, RPS29, TMSB10, RPL34, RPL26, RPLP2,
RPS6, UQCRB, RPLP1, RPL7A, RPS13, S100A9, CATSPERB, EIF1, RPS27, FDPS, RPS25, RPL28, B2M, RPS17, PSMB3, FASN, RPL11, RPL30, RPS27A, RPS16, TUBA1B, SERF2, RPS14, INTS6, S100P,
RPL31, PPDPF, SHANK2, RARRES1, RPL36, FTL, COX4I1, RPL27A, RPL35, MDK, S100A8, HNRNPH1, RPL15, RPS20, TUBB4B, FADS2, EGR1, CHCHD2, RPS15, COXFA4, NUCKS1, HSP90AA1, FAU, COX8A, EIF5B,
RPS10, DNAH14, RPL13A, SQLE, DENND1A, TRMT112, RPL8, COX6C, RPS23, RPL36A, IL1RAPL2, RACK1, DNHD1, CCNI, ATP5F1B, MYL12B, NDRG1, PBX1, DCAF7, MIEN1, TPI1, ARL6IP1, UQCC1, SLC38A2, RPL10A
